Emetine-1 mg/kg in Saline-Rat-Heart-3d
Rattus norvegicus, Enrichr library DrugMatrix

Set type: genes differentially expressed in rat or human cells and tissues after a compound
Resource: https://ntp.niehs.nih.gov/drugmatrix/

Up-regulated or higher (286):
Dstn, Ivns1abp, Eif2s1, Rraga, Mfn1, Anp32a, Atf3, Dnaja2, Nlgn2, Ctbp1, Mtarc2, Fam120a, Cxcl1, Pdlim3, Ldhal1, Lgals1, Plekhb2, Hmgn1, Bsg, Gfpt2, Hmga2, Ndel1, Serp1, Hspb6, Ap2m1,
Junb, Crem, Armcx3, Timm8a1, Hspb7, Vegfa, Ece1, Ifrd1, Arfrp1, Tsc22d3, Tuba1b, Bhlhe41, Rrad, Mrps30, Foxa3, Tmem50a, Dcn, Rpl10a, Popdc2, Txnip, Arl2bp, Tns1, Snx3, Tmem134, Tfg,
Stard7, Stat3, Pdk4, Acta2, Sert1, Sh2d3c, Cox15, Kank1, Mfap5, Cisd1, Dennd5a, LOC100125365, Esam, Rgs5, Dynll1, Btg2, Lmcd1, Cox6a2, Fhl1, Igfbp5, Dab2ip, Mlip, Col4a1, Klhl7, Hprt1,
Ptgis, Rack1, Fh, Glod5, Tmed2, Cycs, Tspan12, Col6a3, Clic4, Penk, Fyttd1, Snrnp27, Srsf5, Myadm, Tmod1, Rheb, Ciapin1, Akap1, Gdi2, Ywhag, Usp14, Sln, Csrp3, Rpl39, Rapgef5,
Cdk11bl1, Cfl1, Rpl10, Palm2akap2, Pcmtd1, Tagln2, Ppp2r1b, Ngdn, Ndufb11, Cox8b, Fbxw5, Tob2, Ifngr1, Rnf19a, Septin2, Tmem222, Ube2b, Pgam1, Usp2, Psmc2, Ubqln1, Tcp11l2, Atp5mc1, Pcolce, Depp1,
Cltc, Nid1, Jup, Itgb1, Gadd45a, Ppp1r3c, Abcb6, Anp32e, Sec11a, Actn2, Atp1b1, Trim63, Mrpl28, Gabarap, Casq1, Sarnp, Dot1l, Dusp7, Klf9, Per1, Rhoa, Ldha, Atp5f1c, Tmem252, RT1-Da,
Olig1, Flna, Pfkm, Adam15, Il2rg, Anxa1, Fkbp1a, Plin3, Sf3b2, Mtus1, Tacr1, Cavin3, Rps20, Ddx6, Cd48, Icam2, Psma1, Mcl1, Pecr, Rtl8a, Plat, Arl8b, Map2k1, Hsbp1, Fgl2,
Postn, Ndufb7, Mgat3, Sertad1, Ubl4a, Tmed10, Tsc22d1, Ccn2, Ppp1cc, Rhoc, Cnn3, Copb2, Ybx3, Pgap6, Lypla1, Ndufaf8, Tle5, Thada, Rab11a, Pola2, Polr3a, Arid2, Isg20l1, Timm23, Echs1,
Arf4, Apln, Slc25a4, Tgm2, Banf1, Vim, Bzw1, Pdlim1, Dnajb6, Clp1, Pln, Pkp2, Cd36, Csrp1, Acsl1, Gnai3, Gpc1, Anxa5, C1qbp, Galnt2, Rexo4, Pecam1, Tspan3, RGD1561181, Araf,
Dst, Calm2, Ramp2, S100a4, Canx, Isca1, Sox18, Lmod2, Npm1, Casq2, Iars1, Abra, Ppp2ca, Sdhd, Itgb1bp2, Fez2, Mgp, Sh3bgr, Atp5pb, Prdx2, Lum, Selenow, Tjp1, Snrpb, Tpm4,
Eif4a1, Coq7, Txndc12, Ndufa3, Pnp, Osgin1, Mrpl54, Lcn2, Adamts1, Ube2z, Tcp1, Cdc42, Rpl6, Bzw2, Psma6, Chmp5, Akr1b1, Rps8, Get4, Sub1, Tmod3, Rbm8a, Itpa, G3bp2, Sfrp2,
Ackr3, Vps51, Nedd4, Tceal9, Psma4, Xirp1, Tnfrsf12a, Tmed9, Enc1, Hnrnpa1, Gpx3

Down-regulated or lower (314):
Inhbe, Ccng1, Clpp, Sptbn1, Klc1, Rpl12, Zfp469, Anpep, Clcc1, Nptxr, Ciao2a, Tcea3, Git1, Babam2, Ibsp, Nit1, Fhl2, Kansl3, Guk1, Ddit4l, Prph, Rangrf, Egln1, Wdr13, Mrpl16,
Dhrs7c, Phospho1, Clpx, Sgcb, Nudt4, Pklr, Hikeshi, Lamp1, Tnfsf12, St3gal6, Hipk2, Inpp5a, Plec, Trak2, Rere, Creld2, Pabir1, Clu, Camk2n1, Hnrnpm, Kmt2b, Gbe1, Pde4dip, Fos, Cavin2,
Man1c1, Habp4, Akt2, Prodh1, Pcsk6, Polr2c, Mrpl30, Kars1, Aifm1, Notch1, Ndufs2, Mavs, Pacc1, Ptgr2, Trim35, Mpc1, Dcxr, Slc38a2, Spop, Cidea, Mef2a, Pnpla2, Ip6k1, Pcca, Psmd2,
Tbca, Ckm, Agl, Akt1, Rhot1, Ndufv2, Ints14, Mcrip2, Coq10a, Tprg1l, Pla2g5, Plcg1, Sorbs1, Pgk1, Hspa8, Shank3, Snw1, Mbd3, Tmem223, Hdac7, Bag3, Ltap1, Mrps16, G0s2, Son,
Atp5f1a, LOC690109, Gadd45gip1, Gnb1, Zfp644, Larp4b, Cog2, Selenoh, Bola1, LOC494529, Ankmy2, Cox5a, Ube2g2, Obscn, Crat, Vdac3, Polr2f, Sdhb, Anapc11, Folr1, Slc4a3, Pole4, Btbd1, Maf1, Kiaa1191,
Slc35f5, Tsen34, Dlat, Serf2, Nomo1, Cope, Lhfpl6, Entpd4, Zfand6, Ptpn11, Fbh1, Scp2, Map1a, Mrpl18, Acadl, Adora3, Rbm18, Gipc2, Itga7, Furin, Npepl1, Mrps23, Bmal1, Nudt3, Acadm,
Zfp36l1, Ccni, Acads, Vdac2, Marchf6, Sparcl1, Afg3l2, Vegfb, Trap1, Mccc1, Etfb, Atp5mf, Rpl23, Txn1, Trak1, Tgoln2, Park7, Cd74, Vwf, Dnajc15, Nap1l4, Acat1, Rab5if, Hrc, Hadhb,
Sar1b, Serbp1, Acy1, Atp5po, Rps11, Fabp4, Hspe1, Eef2, Fmc1, Dpp7, Acaa2, Lamtor4, Nnt, Rbpms2, Ndufb8, Bckdhb, Samm50, Lynx1, Ltbp4, Rps6, Tmem38a, Rbis, Churc1, Arhgap21, Ola1,
Ndufb10, Ubqln4, Cox7b, Pmpca, Smpd1, Macrod1, Fbxo6, Phb2, Mrps5, Mmp15, Cpt1b, Nfib, Chchd3, Hhatl, RGD1561117, Sypl1, Psme1, Esd, Tmem82, Dsp, Laptm4b, Kcnk3, Pgp, Qki, Ehd4,
Hspa5, Mmp2, Pccb, Klf4, Lrpprc, Usf2, Cs, Coq9, Cox7a2l, Slc25a3, Mdh2, Nr1h2, RGD1564906, Atp2b1, Timm13, Uqcrc2, Fblim1, Timm21, Cdh13, Cops9, C20h6orf136, Nisch, Slpi, Me3, Doc2g,
Wipf1, Retsat, Immt, Ubxn6, Ugp2, Rpl32, Hcfc1r1, Gja1, Myl3, Rps19, Ppfibp1, C17h6orf62-ps1, Decr1, Cxxc5, Spink8, Tpm1, Rnf130, Dlc1, Ctdsp1, Poglut3, Rps17, Rnf7, Mat2b, Suclg1, Msrb1,
Csde1, Atp5mc3, Micos10, Gfm1, Acot13, Nme2, Mims1, Alpk3, Atp5f1d, Tfrc, Pmvk, Stmp1, Hacd1, Ivd, Ndufb5, Hadh, Prpf6, Tmem126a, Acadvl, Coa5, Cops6, Mrps14, Mrpl53, Tmem14c, Tln1,
Bmpr2, Alas1, Cox17, Clic5, Pnrc1, Kgd4, Wsb2, Ei24, Dyrk2, Lamtor1, Cisd3, Psmd11, Ppp1r18, Ncln
